Organism: Homo sapiens
Source: Enrichr library L1000 Kinase and GPCR Perturbations
Set type: genes differentially expressed after knockdown, knockout, mutation or overexpression of the named gene
Resource: https://clue.io/

Up-regulated or higher (300):
ABCA2, ACSBG1, ACSL6, ADAMTS7, ADD2, AFF2, AGGF1, AGK, AGXT, AKAP8, ALPK1, ALX3, ANAPC1, ANKMY1, ANP32A-IT1, APOBR, AQR, ARAP2, ARNT, ASB4, ATP8B1, ATXN3L, AVPR1A, B3GALT2, BMP8B,
BPHL, BRSK2, BTNL2, CACNA1E, CCDC144A, CCDC40, CCDC57, CCNJ, CDH15, CEP290, CFAP46, CHD7, CHRNB4, CLCN4, CLUH, COL9A1, COQ8B, COX10, CRISP1, CRYBB1, CSN3, CUL2, CYLC2, CYP2D6, CYRIB,
DCAF4, DDX47, DGCR6L, DOT1L, DPM3, DRD4, DUSP22, EFCAB6, EFNA2, EFNA5, EMX1, EXOSC2, EYA4, F2RL3, FBXL2, FBXW7, FCGR1A, FGD2, FHIT, FKBP6, FLJ42627, FRMPD1, FUT2, GABRA4, GABRQ,
GARNL3, GCNT4, GEMIN6, GHRHR, GLRB, GPC1, GPR12, GPR21, GPR3, GPR75, GPRC5D, GRIP1, GRM7, GSTCD, H2BC8, H3-4, H4C11, HCG4, HCG9, HEATR1, HES2, HEXA-AS1, HINFP, HLX, HOXD9,
HRC, HSF1, HSPA4, HYAL4, IFNW1, IFT56, IGF2-AS, IGFBP5, IL25, INTS7, IQCH, ITGAM, KCNB2, KCND2, KCNMB3, KDM8, KIAA1614, KIR2DL3, KIR3DL1, KIRREL1, KLHL1, KLRC4, KNL1, KPNA1, LIAS,
LOC100093698, LOC100272216, LOC100287483, LRP12, LRP1B, LRPPRC, LRRN2, MAGEB4, MAML3, MAP2K5, MAP2K7, MAP3K20, MASP2, MAST1, MATN3, MED23, MGAT3, MGAT5, MLNR, MMADHC, MOG, MRNIP, MRPL19, MTF1, MTMR7,
MTREX, MTRF1L, MTUS2, MYCNOS, MYF5, MYL1, MYL11, MYO16, N4BP2L2-IT2, NAT9, NCBP1, NFYC, NIPBL, NOL10, NOP16, NOTCH1, NOX3, NR5A1, NUP188, NYX, OBSCN, OGFOD1, OR2J2, OTULINL, P2RX2,
P2RX5, PABPC4, PCDH11Y, PCDHGB5, PDE3A, PDHA2, PGAM1, PHF14, PLCL2, PMPCA, PNN, PODNL1, POU3F3, PPAN, PPP4R2, PRDM10, PRL, PRO2964, PRPF6, PSMB4, PTH, PWP1, PYHIN1, QRSL1, RACK1,
RAD50, RANBP6, RAPSN, RARS2, RFC1, RGR, RGS16, RNF17, RNF19B, RNF32, RNF40, RPL10, RPL23A, RPL23AP7, RPL32, RPL39, RPL5, RPL7A, RPL9, RPS13, RPS15, RPS18, RPS19, RPS20, RPS23,
RPS24, RPS27, RPS28, RPS4X, RRP8, SAT1, SDHB, SEPTIN2, SFSWAP, SH3PXD2A, SKP1, SLC16A10, SLC6A2, SLITRK2, SNRNP35, SNX29, SPOUT1, SPTBN5, STAU1, SUGP1, SUPT20H, SYCE1L, TAF1A, TAF7L, TBC1D31,
TBX1, TCF25, TEFM, TFAP2A, TFIP11, TKTL1, TLE1, TMEM177, TNK2, TNNI1, TNNT2, TNRC6B, TPSAB1, TRAP1, TRMT1, TTC22, TWNK, TXNL1, UBE2N, UFC1, UMPS, UNC5C, URB1, UTP14A, UTP6,
VCPIP1, VPS37C, WDR46, WDR73, WHR1, XDH, YTHDC1, ZC2HC1C, ZFHX2, ZNF135, ZNF154, ZNF222, ZNF292, ZNF343, ZNF407, ZNF480, ZNF506, ZNF574, ZNF576, ZNF589, ZNF675, ZNF696, ZNF7, ZNF79, ZXDB

Down-regulated or lower (300):
ACAT1, ACSM1, ADAM10, ADAM19, ADGRB2, AHCYL2, ALKBH4, AMELY, AMOT, ANO10, ANXA5, APPBP2, ARHGAP12, ARPC1B, ASIC2, ATP13A2, ATP6V0A1, ATP6V1H, B2M, B3GAT3, BABAM2, BLVRA, BRCA2, BTBD2, BTN3A1,
C1orf159, C1orf174, C1QBP, C5, C6orf62, CACNG4, CASR, CCKBR, CD248, CD300C, CD68, CDC14B, CDC42, CDCA8, CDH8, CDK4, CENPB, CENPN, CFAP410, CFH, CGRRF1, CHEK2, CHRNE, CKAP2, CLCC1,
CLCN1, CLIC4, CLSTN1, CORT, CREG1, CRTAP, CSRP1, CTSL, CUL5, CYB5A, CYBA, DCAKD, DHPS, DIRAS3, DNASE2, DNM1, DPF2, DPF3, DSG2, DUSP14, DUSP8, EAPP, ECHDC3, EDEM1, EIF4B,
EMC3, EMILIN2, ENO2, EPHB2, ERMAP, ERO1A, ETV5, FAM110D, FAM114A2, FBXO9, FGF23, FIBP, FKBP3, FLT3LG, FOCAD, G3BP2, GABPB1, GABRA6, GAPVD1, GARRE1, GET1, GGA2, GLP1R, GNA12, GNAS,
GNE, GNG12, GNPDA1, GNS, GORASP1, GPD2, GPR137, GPR31, GPR4, GSK3A, GSTM1, GSTT4, GYPB, HAND2-AS1, HCG26, HERC3, HFE, HLA-C, HLA-DRB6, HS1BP3, HSBP1, HSD17B11, HSD17B4, HSPA14, HTR1D,
HTR6, IFT52, IGF1R, IGHV5-78, IL27RA, ILK, ITGB3BP, KCNIP2, KCNMA1, KIF1C, KIFBP, KPNA3, KRT32, KRT35, KRT83, KRTAP1-3, LHX5, LLGL1, LPAL2, LRRC42, LRRC75B, LYVE1, MAN1A2, MAP1LC3C, MAP3K12,
MAPK11, MARCO, MDFIC, MED21, METTL18, MGAT2, MICA, MLH1, MPZL1, MRE11, MXD3, N4BP2L1, NABP2, NCAPG2, NCKIPSD, NCOA4, NDUFAF5, NECAB3, NEDD8, NF2, NPDC1, NR1H2, NRN1, NRP2, NRSN2,
NSL1, NUP85, OCEL1, OGG1, OR2H2, ORC2, OSMR, PARP2, PARVB, PASK, PCNT, PCYOX1, PCYT1B, PDGFB, PDPN, PEX5, PFKL, PHEX, PIK3R2, PIK3R4, PIN1P1, PLK1, PLSCR1, POLA2, POLD3,
POU6F1, PPARG, PRAMEF11, PRKACG, PRMT2IP, PRPF18, PRR7, PSD, PTPN12, PTPRN2, QPCTL, QSER1, RAB13, RAB4A, RAD9A, RALB, RARB, RARG, REEP5, RFC2, RFC5, RHOG, RHOT1, RNF2, RNF41,
RPL13P5, RPL28, RPLP1, RPP30, RPS6KA4, SAC3D1, SAMD4A, SC5D, SCYL3, SEC11A, SEMA4F, SENP7, SETD1A, SETD4, SHCBP1, SIDT2, SIGLEC1, SLC16A8, SLC22A14, SLC25A10, SLC25A4, SLC33A1, SLC37A4, SLC39A2, SLC4A2,
SLC8A2, SLC9A7, SMOX, SNRNP27, SNRPD3, SORBS3, SPCS1, SSH1, STARD8, SUCLG2, SYT11, SYT13, TACSTD2, TBC1D10B, TBXAS1, TECR, TIMELESS, TIMM23, TKT, TLE6, TMEM109, TMEM123, TMEM14A, TMEM94, TNF,
TPD52L1, TPRA1, TRAF3, TRIM5, TRIM62, TRIM68, TRIP4, TRMO, TSC22D4, TUBA1C, TUBD1, UBE2L6, UBE2S, UBL4A, UBR7, UNC119B, UNC45A, VIPR2, VPS13A, WDFY3, WNT6, WWTR1, YY2, ZBTB32, ZNF428

Gene list: TRIO knockdown 96h A375
